Organism: Mus musculus
Source: Enrichr library Drug Perturbations from GEO
Set type: genes differentially expressed after treatment with a drug or compound
Resource: http://www.ncbi.nlm.nih.gov/geo/

Up-regulated or higher (241):
3110073H01Rik, 9630010G10Rik, 9630041G16Rik, Abhd3, Actr3, Aggf1, Aldh6a1, Aldoc, Arl3, Arxes2, Atp5f1a, Atp5mj, Atp6ap1, BC094435, Bex1, Bhlhb9, Bnip3, Cacnb4, Cadps2, Capza2, Cct6a, Cdipt, Celf4, Cep20, Chchd2,
Clptm1l, Cltc, Clu, Cnbp, Cox7a2, Scp2, Ctss, Cyc1, Dek, Dennd11, Dennd5a, Dhx15, Dmxl2, Dnaja1, Dnajb9, Dzank1, Eef1a1, Egr3, Eif4a2, Enc1, Fam107a, Fam171b, Fam217b, Gabra1, Gabrb1,
Gdi2, Gja1, Gjb6, Glrb, Cycs, Gm10268, Gm10269, Gm10709, Gm13363, Gm13430, Gm14419, Gm16409, GM19420, GM19558, Gm19579, GM20253, GM3601, Gm5805, Gm6402, Gm8203, Gm8225, Gng10, Gpm6a, Hba-a2, Hbb-b1,
Hexb, Hint1, Hmgn1, Hnrnph2, Hnrnpk, Homer1, Hpcal4, Hpf1, Hspa5, Hspa8, Htra1, Il2, Iqschfp, Itm2a, Kif5c, Klhl9, Lamp5, Lamtor3, Lamtor5, Laptm4b, Lgalsl, LOC100048552, LOC100503721, LOC100504949, LOC100505062,
LOC630855, Lrrc8b, Ly6a, Ly6c1, Mapk10, Marchf6, Mdh1, Mff, Mobp, Morf4l1, Morf4l1-ps1, Morf4l2, Pfn2, Mrpl39, Mt2, Nckap1, Ndfip1, Ndufa2, Ndufb5, Ndufc2, Ndufv2, Neurod6, Nme1, Nrep, Nrsn1,
Nsmf, Oaz1, Osbpl1a, Pgk1, Pkp4, Plekhb1, Plp1, Pls3, Pomp, Ppp1cb, Ppp2ca, Ppp3ca, Prdx1, Psma2, Psmb4, Psmd14, Psmd6, Pvalb, Qdpr, RAB1, Rab5a, Ran, Rbbp7, Rheb, Rnf115,
Rpl10, Rpl10a, Rpl12, Rpl13, Rpl13a, Rpl14, Rpl15, Rpl17, Rpl17-ps10, Rpl18, Rpl18a, Rpl21, Rpl23, Rpl26, Rpl3, Rpl34, Rpl35, Rpl35a, Rpl38, Rpl4, Rpl6, Rpl7, Rpl8, Rpl9, Rplp0,
Rpn1, Rps14, Rps15, Rps15a, Rps19, Rps2, Rps20, Rps24, Rps25, Rps27a, Rps29, Rps3, Rps3a1, Rps5, Rps6-ps4, Rps7, Rps9, Rpsa, Rtraf, Selenop, Septin7, Sgk1, Sgtb, Sh3bgrl, Sipa1l1,
Skp1, Slc30a4, Slc4a10, Snx17, Sparcl1, Sptssa, Srp14, Srp54a, Srsf3, Sub1, Sumo1, Syt16, Taf9-ps, Tkt, Tmed2, Tmem181b-ps, Tmem47, Tmod1, Tmsb4x, Tmx2, Tomm20, Ttr, Tuba1a, Tuba1b, Tubb2b,
Tusc3, Uba2, Ubc, Ube2e1, Uqcrh, Vapa, Vdac3, Vip, Vsnl1, Vti1b, Vxn, Xbp1, Ythdc1, Ywhaz, Zbtb11, Zbtb18

Down-regulated or lower (359):
Aamp, Abhd12, Aco2, Actb, Actl6b, Adgrb1, Adgrb2, Adgrl1, ADSS, Akap8l, Aldoa, Ap2a1, Ap2m1, Ap2s1, Hap1, Aplp1, Aplp2, App, Arhgap33, Arhgdia, Arl6ip5, Arl8a, Atg9a, Atp11b, Atp1a1,
Atp1a3, Atp1b1, Atp1b2, Atp5mc3, Atp5mk, Atp5pf, Atp6v0a1, Atp6v0b, Atp6v0c, Atp6v0d1, Atp6v1a, Atp6v1g2, Baalc, Basp1, Bex3, Bmerb1, Bsg, C1qtnf4, Ca11, Hpca, Cacnb3, Cadm3, Cadm4, Calr, Caly,
Camk2a, Camk2n2, Camkv, Camta2, Capns1, Carm1, Celf3, Celf5, Cend1, Cfl1, Chchd10, Chd3, Chst1, Ckb, Clip3, Clstn1, Clstn3, Cnih2, Col6a1, Cops7a, Cox6a1, Cox8a, Coxfa4, Cpne5, Cpne6,
Cracdl, Crip2, Crmp1, Csnk2b, Cspg5, Csrp1, Cst3, Ctbp1, Ctxn1, Cx3cl1, Cygb, Cyp46a1, Dbi, Dbn1, Dctn1, Dctn2, Ddn, Dlg4, Dnm1, Drap1, Dtx3, Dynll1, Dynll2, Eef1a2, Egr1,
Eid1, Eid2, Eif1, Eif1b, Eif3f, Elmod1, Eml2, Eno1b, Eno2, Epn1, Erdr1x, Fa2h, Faim2, Fam131a, Fam193b, Fbxl16, Fkbp8, Flot1, Flywch1, Fos, Fth1, Fus, Fxyd7, Gad1, Gap43,
Gapdh, Get3, Gfap, Gm16374, Gm4076, Gnas, Gnb2, Gng3, Gng7, Got1, Gpi1, Gpr162, Grin1, Grina, Grk2, Gstp1, Hdac11, Hk1, Hnrnpu, Hsp90ab1, Icam5, Igsf8, Ina, Iscu, Bri3,
Jph4, Junb, Jund, Kcnab2, Kcnip2, Kctd13, Kctd17, Kif1a, Kifc2, Klc1, Klc2, L1cam, Leng8, Lmo4, Lrrc45, Ly6h, Fez1, Magee1, Map1a, Map1lc3a, Map2k1, Map7d1, Mapk3, Mapk8ip1, Mapre3,
Meg3, Mid1ip1, Mink1, Mir124a-1hg, Mlf2, Mpp2, Mrfap1, Mt3, Psap, Mtch1, Nbea, Ncdn, Ndrg4, Ndufa1, Ndufa10, Ndufa13, Ndufv3, Neat1, Necab2, Nedd4, Nefl, Nell2, Nnat, Arc, Npdc1, Nptxr,
Npy, Nr4a1, Nrbp2, Nrgn, Nsf, Nsg2, Nudt3, Ogt, Olfm1, Pabpn1, Pacsin1, Pagr1a, Pcbp4, Pcdhga10, Pcp4, Pcp4l1, Pcsk1n, Pde1b, Pdxp, Pea15a, Penk, Pfn1, Phpt1, Phyhip, Pip5k1c,
Pisd-ps1, Pkm, Pld3, Plpp3, Plppr2, Plppr4, Pltp, Pnkd, Pnma8b, Polr2l, Porcn, Ppp1r1b, Ppp2r1a, Prkar1b, Prkcg, Psd, Psma4, Psmb7, Ptgds, Ptk2b, Ptms, Ptov1, Ptprn, Rab15, Rab1b,
Rab5c, Rac1, Rap1gap, Rasd2, Rasgrf1, Rbfox3, Reep5, Rgl2, Rhbdl1, Rhob, Rnf11, Rnf112, Rnf208, Rogdi, Rph3a, Rpl28, Rpl36, Rpl39-ps1, Rplp2, Rps11, Rps8, Rrp1, Rtl8a, Rtn1, Rtn3,
Scamp5, Scn1b, Scn4b, Selenow, Septin5, Sez6l2, Sgta, Sh3bgrl3, Sh3glb2, Shank3, Sirt2, Slc12a5, Slc17a7, Slc22a17, Slc25a22, Slc25a23, Slc25a3, Sncb, Snhg11, Snn, Snrnp70, Snrpa, Snx3, Sparc, Spock2,
Spryd3, Sptbn4, Sqstm1, Add1, Srm, Ssbp4, Sst, Stk25, Stmn2, Stx1a, Stxbp1, Sult4a1, Syn1, Syn2, Syngr3, Syp, Syt1, Tceal3, Tceal9, Tecr, Thra, Thy1, Timp2, Tle5, Tma7,
Tmbim6, Tmcc2, Tmem151a, Tmem59l, Tmsb10, Tomm6, Trank1, Trim3, Trim32, Trnp1, Tspan13, Tspoap1, Tspyl4, Ttc9b, Tubb4a, Ubl7, Uchl1, Unc80, Uqcr11, Uqcrc1, Vamp2, Vgf, Vstm2l, Wasf1, Wbp2,
Wipf3, Ypel3, Ywhae, Zcchc18, Zfas1, Zfp445, Zfp692, Zmiz2

Gene list: resveratrol DB02709 mouse GSE11291 sample 3505
Study: GSE11291
